HNRNPA1
Homo sapiens, Harmonizome dataset CM4AI KOLF21J CRISPRi Gene Perturbation Atlas

heterogeneous nuclear ribonucleoprotein A1. This gene belongs to the A/B subfamily of ubiquitously expressed heterogeneous nuclear ribonucleoproteins (hnRNPs). The hnRNPs are RNA binding proteins and they complex with heterogeneous nuclear RNA (hnRNA). These proteins are associated with pre-mRNAs in the nucleus and appear to influence pre-mRNA processing and other aspects of mRNA metabolism and transport. While all of the hnRNPs are present in the nucleus, some seem to shuttle between the nucleus and the cytoplasm. The hnRNP proteins have distinct nucleic acid binding properties. The protein encoded by this gene has two repeats of quasi-RRM domains that bind to RNAs. It is one of the most abundant core proteins of hnRNP complexes and it is localized to the nucleoplasm. This protein, along with other hnRNP proteins, is exported from the nucleus, probably bound to mRNA, and is immediately re-imported. Its M9 domain acts as both a nuclear localization and nuclear export signal. The encoded protein is involved in the packaging of pre-mRNA into hnRNP particles, transport of poly A+ mRNA from the nucleus to the cytoplasm, and may modulate splice site selection. It is also thought have a primary role in the formation of specific myometrial protein species in parturition. Multiple alternatively spliced transcript variants have been found for this gene but only two transcripts are fully described. These variants have multiple alternative transcription initiation sites and multiple polyA sites. [provided by RefSeq, Jul 2008] (NCBI Entrez Gene Database, 3178)

Set type: gene perturbation
Association: gene-gene perturbation associations by differential expression of gene A following perturbation of gene B
Measurement: gene expression by RNA-seq

Increased expression (302):
ATP1A4, GNGT2, CCER2, DNAI2, DRD2, MUSTN1, LOC390937, DEGS2, KLHL6, SLC5A8, SIRPB2, CNGA4, PCDHA5, PCDHB12, KCNF1, OLFM4, TTLL9, KASH5, DNAJB7, CPLX1, LINC02798, ASCL2, SLC18A1, MEIS1, DHFR2,
SPATA16, FOXP2, CIMAP2, GIP, RXFP1, KCNJ1, CCL5, APOA2, TOMM20L, FABP1, SERPINA11, MAGEA6, PON1, TMEM176A, PKP1, OR2B6, OR4F15, GNLY, SERPINA10, MTTP, RGL4, LRG1, MROH6, PLK5, PLK2,
IFI6, NPIPA8, NT5E, MMP23B, ATOH8, MRC1, GALR2, ASGR2, C9orf152, USP50, HAS1, TUBB1, TUBB8, SSTR3, FAM86B2, BHMT2, GYPB, MYOM2, TRIM77, SLC5A11, ADGB, CXCL1, SIGLEC7, CARD16, LOC124906892,
CES4A, UCMA, HTRA4, SRGN, TMPRSS6, ADRB3, WDR64, OR52E4, F5, HNF1A, ACE2, LBHD2, DNAAF8, CFAP119, LINC02268, ADAMTSL4-AS2, ANKRD42-DT, PNMA8C, MDFIC2, SMIM31, TENT5D, CFAP206, TEKTIP1, CPLANE2, TRARG1,
CFAP52, TIMD4, TBX22, TBX20, RAET1E, USH1G, SLC22A10, LOX, CFHR3, GJA4, CCDC110, ABCC9, AGTR1, SPDYE6, ACTL10, ACOT1, KLRF1, ARHGEF38, RNF113B, SLC45A2, TFEC, SCRT2, ULBP3, PTP4A1, FCGR2A,
PCDHB14, PCDHA3, PDE6C, SP5, IL17REL, CDK20, CNGB3, CATIP, MAEL, AOC3, GCM2, RHAG, FBXO47, MAPK8IP2, SAMD5, CTXN2, OCM, ITGB7, CCDC166, PTPN7, TF, GAL3ST2, MS4A1, LMOD2, PCDHGB4,
APOH, ACOX2, CPZ, ABCG8, KCNC2, ZNF471, HSPB2, NIM1K, MR1, CALHM2, HKDC1, PRSS57, ACSM1, NTSR2, SLC6A12, CD244, GPRC5D, FOXG1, PADI1, ERVV-1, NRSN1, NR2F2, MEIS2, DDX53, IL25,
ALDH8A1, CASQ2, LAMB4, FAM9C, LRRC24, SPAG8, ETV3L, GOLGA8T, RTP3, PRR29, THEMIS, GALNTL5, GFY, SPINT4, MS4A12, RGS8, ANKRD30A, MOG, NLRP3, KIF12, LRRC25, NKX6-3, MSMP, FGF4, GPR61,
TPPP2, AP1G2, PPFIA4, ECT2L, EGLN3, EFNB1, CYGB, MTRES1, ARPC2, CHLSN, REEP2, TMPRSS4, PRIM2, TAF6, DPP7, NIPA1, GRAMD2A, OLA1, SLC25A38, HSPD1, SMIM7, ABCD1, BLOC1S3, MOB1A, PNPLA6,
FAM193A, DNHD1, SNX17, ATE1, KIF7, THAP2, HNRNPA2B1, TEX261, TRIP6, LRRC3, CHRND, DCUN1D5, PFN4, ZNF837, LBP, ATP13A4, PRB2, GLYCTK, IQANK1, RBP7, ZNF670, LSM11, PAOX, CCDC66, FMO3,
CD200R1, ZNF296, MAPK15, ADGRB1, C1R, IL17C, NOXA1, ARHGEF2, MEIOC, S100A13, NOVA1, GPER1, TAF3, OR2A5, WDR93, COX17, ADAMTS10, CCDC148, C20orf96, JRKL, MINPP1, ARL17A, MED6, DYNC1LI2, LEMD2,
ASMTL, KRT18, SCAI, PHF20L1, DYNC1I1, BAG3, ESRRG, SRRM2, NUDT5, CCNB1, PIGBOS1, CXXC1, NBEAL1, CRYBG2, PPP4R4, ARHGAP8, TMEM178A, GAR1, RNF139, EID2, EPHA1, STAMBPL1, CHGA, RHOA, KYAT3,
CTSD, SIRT7

Decreased expression (141):
- VIL1 (villin 1)
- MLIP (muscular LMNA interacting protein)
- CDHR2 (cadherin related family member 2)
- PDE6G (phosphodiesterase 6G)
- GNMT (glycine N-methyltransferase)
- CLBA1 (clathrin binding box of aftiphilin containing 1)
- PLSCR2 (phospholipid scramblase 2)
- CDC42EP1 (CDC42 effector protein 1)
- ANKDD1B (ankyrin repeat and death domain containing 1B)
- FBLN7 (fibulin 7)
- LYNX1 (Ly6/neurotoxin 1)
- CDHR4 (cadherin related family member 4)
- TRPC5OS (TRPC5 opposite strand)
- GPR22 (G protein-coupled receptor 22)
- DGCR6 (DiGeorge syndrome critical region gene 6)
- MYO1H (myosin IH)
- OVCH1 (ovochymase 1)
- OR6B1 (olfactory receptor family 6 subfamily B member 1)
- TMPRSS12 (transmembrane serine protease 12)
- DCAF12L2 (DDB1 and CUL4 associated factor 12 like 2)
- MYO16 (myosin XVI)
- SHOX (SHOX homeobox)
- PRSS53 (serine protease 53)
- TMEM151A (transmembrane protein 151A)
- ALDH3B1 (aldehyde dehydrogenase 3 family member B1)
- HCRTR1 (hypocretin receptor 1)
- LOC122526780 (uncharacterized LOC122526780)
- TMEM272 (transmembrane protein 272)
- C11orf42 (chromosome 11 open reading frame 42)
- SPMIP4 (sperm microtubule inner protein 4)
- LOC122539214 (Zinc finger protein LOC122539214)
- CPHXL2 (cytoplasmic polyadenylated homeobox like 2)
- CAPN3 (calpain 3)
- PRPH2 (peripherin 2)
- CKM (creatine kinase, M-type)
- IFIT2 (interferon induced protein with tetratricopeptide repeats 2)
- SCRG1 (stimulator of chondrogenesis 1)
- FER1L6 (fer-1 like family member 6)
- SPI1 (Spi-1 proto-oncogene)
- JOSD2 (Josephin domain containing 2)
- C2CD4D (C2 calcium dependent domain containing 4D)
- FAM209B (family with sequence similarity 209 member B)
- CDH6 (cadherin 6)
- ARHGAP32 (Rho GTPase activating protein 32)
- CLTRN (collectrin, amino acid transport regulator)
- CDK15 (cyclin dependent kinase 15)
- SLC27A1 (solute carrier family 27 member 1)
- CTNND1 (catenin delta 1)
- CIDEB (cell death inducing DFFA like effector b)
- GPNMB (glycoprotein nmb)
- JAG2 (jagged canonical Notch ligand 2)
- SLC25A51 (solute carrier family 25 member 51)
- RAB8B (RAB8B, member RAS oncogene family)
- FILIP1L (filamin A interacting protein 1 like)
- MYLIP (myosin regulatory light chain interacting protein)
- PPP1CB (protein phosphatase 1 catalytic subunit beta)
- SFSWAP (splicing factor SWAP)
- NPAT (nuclear protein, coactivator of histone transcription)
- SEPTIN3 (septin 3)
- PTPRM (protein tyrosine phosphatase receptor type M)
- PBX1 (PBX homeobox 1)
- BANK1 (B cell scaffold protein with ankyrin repeats 1)
- FADD (Fas associated via death domain)
- L1CAM (L1 cell adhesion molecule)
- EXOC8 (exocyst complex component 8)
- SLC24A4 (solute carrier family 24 member 4)
- TOMM70 (translocase of outer mitochondrial membrane 70)
- CCDC171 (coiled-coil domain containing 171)
- PCDHGA5 (protocadherin gamma subfamily A, 5)
- ABCB4 (ATP binding cassette subfamily B member 4)
- NGEF (neuronal guanine nucleotide exchange factor)
- GRM1 (glutamate metabotropic receptor 1)
- SMIM10 (small integral membrane protein 10)
- MYH3 (myosin heavy chain 3)
- CA5B (carbonic anhydrase 5B)
- TINAGL1 (tubulointerstitial nephritis antigen like 1)
- STAB2 (stabilin 2)
- CCDC88B (coiled-coil and HOOK domain protein 88B)
- POLR3C (RNA polymerase III subunit C)
- HIVEP1 (HIVEP zinc finger 1)
- HIVEP2 (HIVEP zinc finger 2)
- SALL2 (spalt like transcription factor 2)
- ZNF362 (zinc finger protein 362)
- HNRNPA1 (heterogeneous nuclear ribonucleoprotein A1)
- PAPSS1 (3'-phosphoadenosine 5'-phosphosulfate synthase 1)
- CPSF4 (cleavage and polyadenylation specific factor 4)
- CFAP161 (cilia and flagella associated protein 161)
- PTPRA (protein tyrosine phosphatase receptor type A)
- ST6GALNAC3 (ST6 N-acetylgalactosaminide alpha-2,6-sialyltransferase 3)
- DIPK1A (divergent protein kinase domain 1A)
- MYOF (myoferlin)
- BABAM1 (BRISC and BRCA1 A complex member 1)
- ZNF473 (zinc finger protein 473)
- ZNF343 (zinc finger protein 343)
- KIF18A (kinesin family member 18A)
- C1S (complement C1s)
- CYP27C1 (cytochrome P450 family 27 subfamily C member 1)
- GRTP1 (growth hormone regulated TBC protein 1)
- TMEM144 (transmembrane protein 144)
- NT5DC1 (5'-nucleotidase domain containing 1)
- ERMAP (erythroblast membrane associated protein (Scianna blood group))
- SMIM24 (small integral membrane protein 24)
- XIAP (X-linked inhibitor of apoptosis)
- CERS2 (ceramide synthase 2)
- ERV3-1 (endogenous retrovirus group 3 member 1, envelope)
- ARHGEF10L (Rho guanine nucleotide exchange factor 10 like)
- RNASE4 (ribonuclease A family member 4)
- SGPL1 (sphingosine-1-phosphate lyase 1)
- SRPX (sushi repeat containing protein X-linked)
- IFNGR2 (interferon gamma receptor 2)
- GAB1 (GRB2 associated binding protein 1)
- ZNF571 (zinc finger protein 571)
- CABYR (calcium binding tyrosine phosphorylation regulated)
- CASP7 (caspase 7)
- ALKBH2 (alkB homolog 2, alpha-ketoglutarate dependent dioxygenase)
- PARP1 (poly(ADP-ribose) polymerase 1)
- TENT4B (terminal nucleotidyltransferase 4B)
- ATP9A (ATPase phospholipid transporting 9A)
- RGMA (repulsive guidance molecule BMP co-receptor a)
- POLI (DNA polymerase iota)
- FDX2 (ferredoxin 2)
- LRRC28 (leucine rich repeat containing 28)
- LZTS2 (leucine zipper tumor suppressor 2)
- KIZ (kizuna centrosomal protein)
- HNRNPA1L3 (heterogeneous nuclear ribonucleoprotein A1 like 3)
- SEMA3F (semaphorin 3F)
- DDIT4 (DNA damage inducible transcript 4)
- FBXO41 (F-box protein 41)
- DZANK1 (double zinc ribbon and ankyrin repeat domains 1)
- TAF1D (TATA-box binding protein associated factor, RNA polymerase I subunit D)
- DCAF7 (DDB1 and CUL4 associated factor 7)
- SLC44A5 (solute carrier family 44 member 5)
- SLC44A2 (solute carrier family 44 member 2 (CTL2 blood group))
- LONRF2 (LON peptidase N-terminal domain and ring finger 2)
- GPI (glucose-6-phosphate isomerase)
- NLGN2 (neuroligin 2)
- KCNMB2 (potassium calcium-activated channel subfamily M regulatory beta subunit 2)
- SCRIB (scribble planar cell polarity protein)
- FLVCR1 (FLVCR choline and heme transporter 1)
- UBE2G1 (ubiquitin conjugating enzyme E2 G1)
- NINJ2 (ninjurin 2)
